# GSE213588 8 V 1 TRAMETINIB HUMAN

Organism: Homo sapiens
Source: Enrichr library RummaGEO DrugPerturbations 2025
Set type: genes differentially expressed after treatment with a drug or compound
Resource: https://rummageo.com/

Up-regulated or higher (1235):
AANAT, ABCA1, ABCA5, ABCA6, ABCC4, ABCD4, ABHD14B, ABHD16A, ABHD4, ABLIM1, ABTB1, ACACB, ACD, ACER3, ACIN1, ACOT8, ACOX1, ACP6, ACTN2, ACVR2B, ADAMTS13, ADAMTSL2, ADAMTSL5, ADCY2, ADGRG3,
ADPRM, AFDN, AFF4, AFG2B, AGA, AGAP4, AGO3, AGO4, AGPAT4, AHI1, AHRR, AIFM3, AK8, ALDH3B1, ALKBH1, ALPK1, AMDHD1, AMMECR1L, AMZ1, ANKHD1-EIF4EBP3, ANKLE2, ANKMY1, ANKRD10, ANKRD13D, ANKRD23,
ANKRD28, ANKRD36B, ANKRD6, ANTXR1, AOC2, AP1G2, AP2B1, AP3S2, AP4E1, AP5Z1, APLF, APOBEC3G, APOD, APPBP2, AQP6, ARAP2, ARB2A, ARFRP1, ARHGAP10, ARHGAP24, ARHGAP31, ARHGAP32, ARHGEF10L, ARHGEF2, ARIH1,
ARMC7, ARMH3, ARRDC2, ARSG, ASAP3, ASB1, ATF3, ATF4, ATF7IP2, ATG12, ATG14, ATG2A, ATG2B, ATG4B, ATOSA, ATOSB, ATP10D, ATP11B, ATP8B2, ATP9B, ATXN2, AZIN2, BACH2, BAG1, BAIAP2L1,
BANP, BAZ2B, BBC3, BBS1, BBS2, BBS4, BCAS3, BCL2L13, BCL2L2, BFAR, BLOC1S2, BMAL1, BMF, BOK, BPHL, BPTF, BRD1, BRD2, BRD3, BRD4, BRF2, BTBD1, BTBD8, BTG1, BTN2A1,
C10orf90, C11orf96, C16orf86, C19orf25, C1orf115, C1orf50, C1orf54, C3orf18, C3orf85, C6orf62, C6orf89, C8orf33, CABLES1, CACNB1, CACNB3, CADPS, CAMK4, CAMKK1, CAMKK2, CAMSAP1, CAMTA2, CAPN7, CARD6, CASP9, CBARP,
CC2D1B, CCDC136, CCDC142, CCDC188, CCDC191, CCDC25, CCDC40, CCDC9, CCDC91, CCNB1IP1, CCNDBP1, CCNL1, CCNT1, CD109, CD44, CD55, CDC16, CDH15, CDK18, CDK19, CDKN2A, CDKN2AIP, CDKN2B, CELF2, CEMIP,
CEP104, CEP112, CEP162, CEP192, CEP290, CEP295NL, CEP95, CERT1, CES2, CFAP263, CFLAR, CHAC1, CHD3, CHD6, CHFR, CHKA, CHRNB1, CIRBP, CITED2, CLBA1, CLCN2, CLCN6, CLDN15, CLHC1, CLIP2,
CLSTN1, CNIH3, CNOT4, CNPY3, CNTNAP4, CNTRL, COG1, COG3, COQ8A, COX18, COX19, CPEB2, CPLANE1, CPNE1, CPQ, CRBN, CRCP, CREBRF, CRELD1, CRTC3, CSGALNACT2, CSNK1D, CSPG4, CTBS, CTC1,
CTDSP2, CTNS, CTSF, CTSO, CUL7, CXCR4, CXorf38, CYB5R1, CYBRD1, CYGB, CYTH3, DAGLB, DCAF1, DCAF17, DCAKD, DCLRE1C, DCUN1D2, DDIT3, DDR1, DDX19B, DDX42, DDX60L, DENND4A, DENND4C, DENND5A,
DEPDC7, DGKD, DGKQ, DHDDS, DHX34, DHX58, DIO2, DIS3L2, DKK2, DMPK, DMTF1, DMTN, DMXL1, DMXL2, DNAAF9, DNAI4, DNAJB2, DNAJB6, DNAJB9, DNAJC25, DNAJC27, DNAJC6, DNASE1, DNASE1L1, DOCK1,
DOCK6, DOP1B, DPH5, DPH7, DPP8, DPY19L3, DPYSL2, DRAM2, DRC4, DRP2, DSCAM, DSTYK, DTD1, DUSP12, DUSP22, DUSP28, DUSP4, DXO, DYM, DYRK1B, EAPP, EEA1, EEF1A2, EEF1AKMT3, EFHC1,
EFL1, EFNA1, EGR1, EGR3, EHHADH, EIF3L, EIF4A2, EIF4B, EIF5, ELOF1, EMC9, EMILIN1, EMILIN2, EML2, EMP1, EN2, ENO3, ENTHD1, ENTPD5, ENTPD6, ENTREP1, EPC2, EPS15, EPS8L1, EPS8L2,
ERAP2, ERCC5, ERCC6, ERCC6L2, ERMAP, ERMARD, ERN1, EVC, EVC2, EXD2, EXOC1, EXTL1, EZR, FAM120AOS, FAM120B, FAM13B, FAM149B1, FAM151B, FAM193B, FAM219B, FAM24B, FAM86B1, FARP2, FAXDC2, FBXL2,
FBXL20, FBXL8, FBXO32, FBXO38, FBXO41, FBXO44, FBXO7, FBXW4, FBXW8, FCHO2, FCHSD1, FCSK, FGD4, FGGY, FHIP2B, FIS1, FLACC1, FLOT1, FLOT2, FLRT1, FLYWCH1, FNBP1L, FNBP4, FNDC3A, FNTA,
FOS, FOXO1, FOXO4, FRMD8, FSD1L, FSTL5, FYCO1, FYN, FYRD1, GAB2, GABARAPL1, GABRB3, GAD1, GATAD1, GCC2, GDAP1, GDPD5, GGPS1, GHDC, GID4, GLUL, GLYCTK, GMIP, GOLGA7B, GOLGB1,
GON4L, GORAB, GPATCH8, GPCPD1, GPHRA, GPR108, GPR158, GPR161, GPRC5A, GPRC5B, GRIK5, GSTO2, GSTT1, GTF2H1, GTPBP1, GUF1, HAGHL, HBP1, HDAC11, HDAC5, HDAC9, HEATR5A, HEATR5B, HECA, HECW1,
HELB, HELZ, HEMK1, HERC4, HERC5, HERPUD1, HEXA, HFE, HIBADH, HINFP, HIPK3, HLA-E, HMG20B, HNRNPH3, HOMER2, HOXC6, HPS1, HPS5, HR, HRK, HSCB, HSPBAP1, HUS1, ICA1, ICE1,
IDUA, IER2, IER3, IFI27, IFRD1, IFT140, IGBP1, IGHMBP2, IKBKB, IL16, IL17RA, IL1R1, ILKAP, IMPACT, INF2, ING5, INHBA, INO80, INPP5B, INPP5F, INPP5K, INVS, IPO8, IRAK4, IRF3,
ISG20, ITGA3, ITGA9, ITGAX, ITIH5, IVNS1ABP, JADE2, JAK2, JMJD6, JMY, KANSL3, KATNIP, KAZALD1, KCNJ14, KCP, KCTD2, KCTD21, KCTD7, KDM5B, KDM6A, KDM7A, KDR, KDSR, KHNYN, KIAA1191,
KIF16B, KIF3C, KIFC2, KLC4, KLF2, KLF3, KLF4, KLF6, KLHL21, KLHL24, KLHL35, KMT2E, KREMEN1, KRTAP11-1, KYNU, LBHD1, LETMD1, LGALS3, LMBR1L, LMNB2, LONRF1, LONRF3, LPCAT2, LRCH1, LRCH3,
LRIG2, LRRC2, LRRC3, LRRC37A2, LRRC37A3, LRRC37B, LRRC56, LRRC75B, LRRK1, LRSAM1, LTBP4, LYRM9, LZTR1, MAB21L3, MAF, MAFF, MAFK, MAGI2, MAN2A1, MAN2A2, MANBA, MAP2K5, MAP3K14, MAPK1, MAPK8IP3,
MAPKBP1, MAU2, MC1R, MCAM, MCM9, MCTP2, MDGA1, MED10, MED15, MEF2A, MEGF6, MELTF, MERTK, METAP1, METTL15, METTL16, METTL25, METTL25B, METTL27, METTL2B, MFGE8, MGAT4B, MIA, MIA3, MICA,
MIMS2, MINDY2, MINDY3, MKNK1, MLH3, MLLT10, MLPH, MMAB, MMS19, MOAP1, MOB3C, MORC1, MPPE1, MREG, MRRF, MSN, MSRB2, MST1R, MTARC2, MTG2, MTHFR, MTMR10, MTMR11, MTRF1L, MTURN,
MX1, MXD4, MXI1, MYADM, MYCBP2, MYEOV, MYO15B, MYO16, MYO1D, MYOF, MYSM1, N4BP3, NAA16, NAA25, NAGLU, NAPB, NAPSA, NARS2, NAT9, NATD1, NAXD, NBEA, NBPF1, NBPF10, NBPF11,
NBPF12, NBPF14, NBPF15, NBPF19, NBPF26, NBPF3, NBPF8, NBR1, NCKAP5L, NCOA3, NCOA7, NDUFAF5, NEK10, NEK9, NF1, NFRKB, NHLRC1, NIPAL3, NIPSNAP1, NISCH, NIT1, NKAPD1, NLRP1, NMNAT1, NNAT,
NOL3, NOL8, NOTCH2NLC, NOXA1, NPAS2, NPC1, NPHP3, NPIPA2, NPIPA9, NPIPB12, NPIPB3, NPIPB5, NR1D1, NR4A2, NSMF, NSUN4, NT5C, NT5C2, NT5C3A, NUPR1, NVL, OCA2, OCLN, ODR4, OGA,
OGFR, OPTN, ORAI3, OSBPL1A, OSGIN1, OTUD7A, P2RX4, P2RX7, PAEP, PAN3, PANK2, PAPOLG, PARD3, PARP3, PARP6, PARVA, PAX3, PBX4, PBXIP1, PCK2, PCMTD1, PCMTD2, PCNP, PCNX2, PCOLCE,
PCSK4, PCTP, PDCD4, PDE10A, PDE8A, PDGFA, PDK4, PDPK1, PDPR, PDRG1, PELI2, PEX7, PFKFB4, PGAP1, PGM2L1, PGM5, PHC3, PHF1, PHF11, PHF20, PHF3, PHKG2, PHLDB1, PHYKPL, PIBF1,
PIGG, PIK3C3, PIK3CA, PIK3CB, PIP4K2A, PITPNM1, PLA2R1, PLCD1, PLD2, PLEKHM2, PLEKHN1, PLEKHO2, PLOD3, PLPP4, PLXNB1, PMS2, PNKD, PNLIPRP3, PNPLA3, PNRC1, POFUT2, POLGARF, POLL, POLM, POLR2M,
POMT1, POMT2, POMZP3, POPDC1, PORCN, POU6F1, PPARA, PPFIA1, PPM1M, PPME1, PPOX, PPP1R12B, PPP1R15A, PPP1R21, PPP2R5A, PPP4R1, PRCD, PRDM7, PRELID3A, PRKAB1, PRKCD, PRKCSH, PRKD2, PRKG1, PRKRIP1,
PRMT9, PRPF38B, PRPF39, PRX, PSEN1, PTBP2, PTCD2, PTGR2, PTGS2, PTK6, PTPN13, PTPN21, PTPN9, PTPRCAP, PTPRE, PTPRH, PTPRM, PTTG1IP, PYGB, PYGL, QRICH2, R3HCC1L, R3HDM4, RAB17, RAB40B,
RAB4A, RAB5A, RAB5B, RABGAP1L, RAD50, RAD52, RALB, RALGAPB, RALGPS2, RAP1GAP2, RAPGEF2, RARS2, RASA3, RASSF1, RB1CC1, RBKS, RBM14-RBM4, RBSN, RCAN3, RCOR3, RELCH, RELL2, RENBP, RETREG1, RETREG3,
REV3L, REXO5, RFTN1, RGPD1, RGPD2, RHBDD2, RHBDD3, RHOB, RICTOR, RIOK3, RMND1, RMND5B, RMP64, RNASEH2A, RNASEL, RNF10, RNF103, RNF123, RNF13, RNF14, RNF170, RNF44, ROBO2, RPL10A, RPL3,
RPS6KA2, RPS6KC1, RRAGB, RSF1, RSPH3, RSRC2, RTCA, RTN2, RUFY1, RWDD2B, RXRB, S100A13, S100A6, SAP30BP, SARNP, SARS1, SATB1, SBF2, SCO2, SCYL3, SDAD1, SDCBP2, SEC61A2, SELENOH, SELENOO,
SELENOS, SELENOW, SELPLG, SEMA3C, SEMA4C, SEMA4F, SEMA6A, SEMA6C, SERAC1, SERINC1, SERPINA2, SERPINE2, SESTD1, SETD4, SETDB1, SETDB2, SETX, SFSWAP, SGK1, SGSH, SH3BP2, SH3TC1, SH3YL1, SHFL, SHISA2,
SHISA5, SHPRH, SIAE, SIK2, SIRT5, SKIL, SLC15A4, SLC16A5, SLC16A6, SLC18A3, SLC1A4, SLC20A1, SLC22A15, SLC23A1, SLC24A1, SLC25A34, SLC25A43, SLC25A45, SLC26A11, SLC26A2, SLC27A1, SLC27A3, SLC29A3, SLC33A1, SLC35B3,
SLC35E2B, SLC35F2, SLC35H1, SLC36A4, SLC37A3, SLC38A1, SLC38A2, SLC38A7, SLC43A1, SLC44A1, SLC4A3, SLC4A5, SLC6A12, SLC6A15, SLC7A6OS, SLC8B1, SLC9A8, SLC9B2, SLFN5, SLX4IP, SMCHD1, SMG5, SMG6, SMG7, SMG9,
SMOX, SMURF1, SNRNP48, SNX25, SNX33, SNX9, SORBS1, SORBS3, SOX6, SPAG9, SPATA20, SPATS2, SPDYE18, SPG11, SPINK1, SPMIP4, SPOCK1, SPRY4, SPSB2, SPTBN5, SRD5A1, SRGAP2B, SSH3, ST3GAL1, ST3GAL4,
ST3GAL5, ST6GALNAC2, ST6GALNAC6, ST7L, ST8SIA6, STARD10, STARD13, STAT2, STAT5A, STAT5B, STAT6, STK10, STK16, STK32A, STN1, STON1, STX1A, SUMF2, SUPT20H, SURF1, SVIL, SYNC, SYNGAP1, SYNJ1, TAF1,
TAF1D, TAF4B, TAMM41, TANC1, TAPBPL, TARS3, TATDN1, TATDN3, TBC1D12, TBC1D15, TBC1D17, TBC1D19, TBC1D2, TBC1D25, TBC1D3D, TBC1D3L, TBC1D5, TBCK, TBL2, TBX19, TCFL5, TCP11L1, TCP11L2, TCTA, TDRD3,
TECTA, TEKT4, TEKTIP1, TEP1, TEPSIN, TEX10, TFAP2A, TGIF1, THBS3, THEM4, THNSL2, THOC5, THSD1, TIAM2, TINCR, TLCD2, TM4SF1, TM7SF3, TMBIM1, TMCC3, TMED7-TICAM2, TMEM117, TMEM131, TMEM132B, TMEM134,
TMEM182, TMEM185A, TMEM222, TMEM225B, TMEM234, TMEM242, TMEM260, TMEM268, TMEM62, TMEM8B, TNFAIP3, TNFRSF11A, TNFRSF1B, TNKS, TNNT1, TNS1, TOB1, TOGARAM1, TOP6BL, TP53INP2, TP73, TPCN2, TPGS1, TRA2A, TRAF1,
TRAPPC2, TRAPPC8, TRIM2, TRIM47, TRIM63, TRIT1, TRMT10B, TRMT44, TRNP1, TRPC1, TRPM1, TRPM4, TRPM7, TRPV1, TRPV4, TSC1, TSC22D1, TSC22D3, TSPAN15, TTC17, TTC19, TTC21A, TTC3, TTC38, TTLL10,
TTYH2, TUBG2, TUT7, TXNDC11, TXNDC16, TXNL4B, TXNRD3, TYR, TYW1B, TYW5, UBALD2, UBAP2, UBE2Q2, UBR1, UBR2, UBXN2B, UCN2, UEVLD, UGGT2, UHRF2, UIMC1, ULK4, UNC5CL, UPF1, UPP1,
USP25, USP32, USP35, USP36, USP4, USP40, USP54, USP6NL, USP8, USP9Y, UST, UTP25, UTY, UVRAG, VAMP4, VAPB, VEGFD, VEPH1, VILL, VIPAS39, VPS11, VPS28, VPS33B, VPS8, VPS9D1,
VWA8, WARS1, WASHC1, WASHC2A, WASHC2C, WASHC4, WDPCP, WDR45, WDR48, WDR59, WDR81, WDR83, WHAMM, WIPF2, WIPI1, WNT9A, WWP2, XKR6, XPNPEP3, XRN1, XYLB, YEATS2, YOD1, YPEL2, YPEL3,
YPEL4, YPEL5, YTHDC1, YTHDC2, YY1AP1, ZBTB38, ZC3H4, ZC3H6, ZC3H7A, ZCWPW2, ZDHHC4, ZER1, ZFAND2A, ZFAND3, ZFP36, ZFP41, ZFPM1, ZFYVE1, ZHX2, ZKSCAN1, ZKSCAN3, ZKSCAN5, ZMYM5, ZNF185, ZNF197,
ZNF213, ZNF223, ZNF260, ZNF268, ZNF274, ZNF276, ZNF277, ZNF317, ZNF335, ZNF354A, ZNF383, ZNF391, ZNF496, ZNF510, ZNF517, ZNF550, ZNF577, ZNF585B, ZNF589, ZNF615, ZNF616, ZNF621, ZNF638, ZNF707, ZNF75D,
ZNF76, ZNF761, ZNF862, ZNF875, ZNF888, ZNFX1, ZSCAN20, ZSCAN23, ZSCAN32, ZSWIM4

Down-regulated or lower (908):
ABCB6 ABCE1 ABCF1 ACLY ACOT7 ACTL6A ACTN4 ADH5 ADI1 AGK AGPAT5 AIFM1 AK2 AK4 AKR1B1 ALAS1 ALDH18A1 ALDOC ALYREF ANAPC15 ANAPC5 ANKRD40 ANKRD44 ANLN ANXA1
AP2M1 AP2S1 APEX2 APOBEC3B APOBEC3C ARHGAP11A ARHGAP18 ARL4A ARL6IP1 ARL6IP4 ARL6IP6 ARMC1 ARPC1A ASAH1 ASF1B ASPH ASPM ATAD2 ATAD3A ATF6B ATP10B ATP1B1 ATP5F1A ATP5F1B ATP5MC1
ATP5MC3 ATP5MG ATP5MK ATP5PD ATP5PF ATPAF1 AURKA AURKB AUTS2 B4GALT6 BANF1 BIN3 BIRC5 BNIP3 BNIP3L BOLA3 BRCA1 BRI3BP BRIP1 BRK1 BTG3 BUB1 BUB1B BUB3 BUD23
C11orf24 C12orf75 C18orf54 C1QBP C4orf46 CABLES2 CACYBP CADM1 CALM2 CALM3 CALR CALU CAPZB CBFB CBX2 CCDC34 CCDC85C CCNA2 CCNB1 CCNB2 CCNE2 CCNF CCSAP CCT2 CCT3
CCT4 CCT5 CCT6A CCT7 CCT8 CDC20 CDC25A CDC25B CDC37 CDC45 CDC6 CDCA2 CDCA3 CDCA4 CDCA5 CDCA7L CDCA8 CDK1 CDK2 CDK6 CDKN2C CDKN2D CDKN3 CDR2 CDT1
CENPA CENPF CENPI CENPK CENPO CENPW CEP170 CEP55 CEP78 CFAP20 CFAP298 CGAS CGN CHAF1A CHAF1B CHAMP1 CHCHD2 CHCHD3 CHTF18 CISD2 CKAP4 CKAP5 CKS1B CKS2 CLNS1A
CLPB CLSPN CLTB CMC2 CNN2 CNN3 CNOT9 CNPY2 COA4 COL18A1 COMMD2 COMMD4 COPG1 COPS3 COPS6 COPS8 COPZ1 COQ2 CORO1C COTL1 COX20 COX5A COX7A2 COX8A CPNE7
CPOX CPSF7 CREB5 CRY1 CSE1L CSK CSNK2B CSTF2 CTNNAL1 CTPS1 CTTN CYB5B CYCS CYFIP2 CYP51A1 DARS2 DAZAP2 DBF4 DBI DCAF16 DCLRE1A DCLRE1B DCT DCTN3 DCTPP1
DDIAS DDIT4 DDX1 DDX18 DDX23 DEGS1 DEK DENR DEPDC1 DEPDC1B DGCR8 DHCR24 DHCR7 DHFR DIAPH3 DKC1 DNA2 DNAJA3 DNAJC5 DNAJC9 DNMT1 DONSON DPYSL3 DR1 DRAP1
DSCC1 DSN1 DTL DTYMK DUS1L DUSP7 DUT DYNC2I2 DYNLL1 E2F1 E2F2 E2F3 E2F7 E2F8 EBNA1BP2 ECT2 EEF1E1 EGLN1 EI24 EIF3B EIF4A1 EIF4A3 EIF4G1 EIF4H EIF5AL1
ELAVL1 ELOC EMB ENC1 ENO1 ENO2 EPB41L2 EPB41L3 EPOP ERAL1 ERCC1 ERCC6L ERGIC1 ERH ERI1 ERO1A ESCO2 ESPL1 ETS1 EWSR1 EXO1 FAM111B FAM13C FAM162A FANCA
FANCB FANCD2 FANCG FANCI FARSA FARSB FBXO5 FDFT1 FDPS FDX1 FEN1 FGFBP3 FIGNL1 FKBP3 FLRT3 FMNL3 FNDC3B FOSL1 FOXM1 GADD45GIP1 GALE GANAB GAPDH GAS2L3 GASK1B
GCSH GEMIN4 GEMIN5 GFM1 GGA2 GGCT GINS1 GINS2 GINS3 GINS4 GLO1 GMNN GMPPB GMPS GNA12 GNG10 GNPDA1 GOLM1 GOLT1A GORASP2 GOT2 GPD2 GPN3 GPNMB GPR180
GPT2 GRWD1 GSR GTSE1 GXYLT2 H2AX H2AZ1 H2AZ2 H3-3B HADH HASPIN HAT1 HAUS5 HAUS7 HAUS8 HDAC1 HDGFL3 HDLBP HELLS HEXB HEXIM1 HIGD1A HILPDA HINT1 HIRIP3
HMGB1 HMGB2 HMGB3 HMGN2 HMGXB4 HNRNPA0 HNRNPAB HNRNPC HNRNPD HNRNPF HNRNPK HNRNPL HNRNPU HNRNPUL1 HNRNPUL2 HOOK2 HPRT1 HSD17B10 HSPA14 HSPA4L HSPA9 HSPD1 HSPE1 HYOU1 IARS2
ICMT ID1 ID2 IDH1 IDH2 IFT25 IL1RAP ILF2 ILF3 IMPDH2 INAFM2 INCENP INTS14 ISOC1 ITM2A JADE1 JPT1 JPT2 KCNH8 KCTD20 KDELR2 KDM1A KHDRBS1 KHK KHSRP
KIF11 KIF15 KIF18B KIF20A KIF20B KIF22 KIF23 KIF2C KIF4A KIFC1 KIRREL1 KLHL5 KNSTRN KNTC1 KPNA2 KPNA3 KPNB1 LAMB1 LAP3 LAPTM4B LBR LCTL LDHA LDHB LDLR
LETM1 LIMK1 LMBR1 LMNB1 LMNB2 LNPK LPCAT1 LRP11 LRP8 LRRC45 LRRC59 LSM12 LSM3 LUM M6PR MACROH2A1 MAD2L1 MAGED1 MALSU1 MANF MAP2K2 MAP2K6 MAPRE1 MAPRE2 MBTPS1
MCM10 MCM3 MCM4 MCM5 MCM6 MCM7 MCM8 MCMBP MDH1 MDH2 MED24 MICALL2 MICOS10 MIS18A MKI67 MLXIPL MMP8 MNS1 MOB1A MPG MPP2 MRFAP1 MRPL1 MRPL19 MRPL20
MRPL3 MRPL37 MRPL39 MRPL51 MRPL58 MRPS16 MRPS23 MRTO4 MSH2 MSH6 MTCH2 MTFR2 MTHFD1 MXD3 MYBL1 MYBL2 MYO1B MZT1 NAA50 NABP2 NAP1L4 NASP NAT10 NCALD NCAPD2
NCAPD3 NCAPG NCAPG2 NCAPH NCAPH2 NDC1 NDUFB10 NDUFB8 NDUFB9 NDUFC2 NDUFS5 NDUFS6 NEDD9 NES NETO2 NFATC2IP NID1 NIP7 NME1 NOC2L NOL7 NOLC1 NOP56 NPPC NRM
NRP2 NSD2 NT5DC2 NUCKS1 NUDC NUDT21 NUF2 NUP155 NUP188 NUP58 NUP62 NUP93 NUSAP1 OAT ORC6 OSTC OSTM1 P4HA1 PA2G4 PAGR1 PAICS PALLD PALM2AKAP2 PARK7 PARP1
PARP2 PBK PCBP2 PCDH18 PCLAF PCNA PDCD5 PDCD6 PDIA4 PDK3 PDPK1 PDXP PDZD2 PEBP1 PEG10 PEPD PFDN2 PFKP PFN1 PGAM4 PGAM5 PGK1 PGM1 PHB1 PHF7
PHGDH PI15 PIMREG PKM PKMYT1 PKP4 PLAAT3 PLAGL2 PLAT PLK1 PLK4 PLOD2 PLS1 PLSCR1 PMP2 PNO1 POC1A POGLUT3 POLD1 POLDIP2 POLE2 POLE3 POLR1A POLR1B POLR3G
POLR3K POP7 POTEF POU3F2 PPAN-P2RY11 PPIA PPIB PPIF PPIH PPIL1 PPM1G PPP1CC PPP2CA PPT1 PPY PQBP1 PRC1 PRDX3 PRDX5 PRIM1 PRKAR2B PRKCA PRNP PRPF31 PRPF38B
PRPSAP1 PRR11 PSAT1 PSMA2 PSMA3 PSMA4 PSMB2 PSMB3 PSMB4 PSMB5 PSMC2 PSMC5 PSMD10 PSMD11 PSMD2 PSMD4 PSME3 PSMG1 PSRC1 PTGES3 PTMA PTTG1 PUDP RAB20 RAB33B
RAB8A RACGAP1 RAD23A RAD23B RAD51 RAD51AP1 RAD54L RAI1 RAN RANBP1 RBBP7 RBBP8 RBM22 RBM8A RCAN1 RCAN2 RCC1 RCC2 RER1 RFC2 RFC3 RFC4 RFC5 RFXAP RMDN3
RMI1 RNASE1 RNASEH2A RNF145 RNF26 RNF4 RPA3 RPIA RPL27 RPL35 RPL36 RPS19 RPSA RRM1 RRM2 RRP36 RRP9 RSAD1 RTCB RTN3 RTRAF RUVBL1 SACK1D SAE1 SAMD1
SAP30 SART1 SCAMP4 SCARB1 SDC4 SDHAF3 SDHB SEC13 SEC23A SEC23B SEC61A1 SEPTIN11 SEPTIN2 SEPTIN8 SERBP1 SET SF3A1 SF3A3 SF3B2 SFXN1 SGO1 SGO2 SH3KBP1 SHCBP1 SHMT2
SHROOM2 SIVA1 SKA1 SKA2 SKA3 SKIC8 SLAIN1 SLAMF9 SLBP SLC16A1 SLC25A10 SLC25A25 SLC25A3 SLC25A4 SLC25A5 SLC2A1 SLC37A4 SLC39A8 SLC43A3 SLC45A2 SLIRP SLITRK5 SMARCD1 SMARCD2 SMC1A
SMIM10 SMIM15 SNRNP200 SNRNP25 SNRNP40 SNRPA SNRPB SNRPB2 SNRPD3 SNRPG SNTB1 SNU13 SOAT1 SOAT2 SPAG5 SPARC SPC24 SPC25 SPCS2 SPG21 SPIN4 SPTSSA SRMS SRP9 SRPK1
SRPRA SRSF1 SRSF9 SSBP1 SSR1 SSRP1 SSU72 STAMBPL1 STIL STIP1 STK25 STK39 STMN1 STOM STOML2 STT3A STXBP6 SUCLG1 SUMO2 SUPT16H SUV39H1 SVIP SYDE1 SYNCRIP SYTL2
TAC4 TACC3 TAF5L TAF9 TBCD TCEAL6 TCF19 TCOF1 TECR TENT4A TENT5A TFDP1 TFRC TGFB2 TGIF2 THBS2 THOP1 TICRR TIMCC TIMELESS TJP2 TK1 TLCD4 TMA7 TMED7
TMEM106C TMEM109 TMEM237 TMEM38B TMEM45A TMEM64 TMEM97 TMPO TMX1 TMX3 TNFRSF19 TOMM5 TOP2A TOPBP1 TPD52 TPI1 TPM4 TPX2 TRAP1 TRIM28 TRIP13 TROAP TSLIG3A TSPYL4 TTF2
TTK TUBA1B TUBA1C TUBB TUBB4B TUBG1 TUBGCP5 TUFM TXLNA TXNDC12 TXNDC17 TXNDC5 TYMS UBA1 UBE2C UBE2N UBE2S UBE2T UBE2V1 UBL5 UBR7 UCHL5 UGT8 UHRF1 UMAD1
UNG UQCC2 UQCRH UQCRQ USP1 UTP18 UXT VARS1 VBP1 VDAC1 VDAC3 VPS72 VRK1 WBP11 WDR76 WDR77 WDR82 WEE1 WLS XRCC2 XRCC3 XRCC5 XRCC6 XTBD1 YBX1
YWHAB YWHAE YWHAQ ZNF207 ZNF367 ZNF512B ZWILCH ZWINT

Study: GSE213588
